Organism: Homo sapiens
Source: Harmonizome dataset Tahoe Therapeutics Tahoe 100M Perturbation Atlas
Set type: drug perturbation
Association: gene-drug perturbation associations by differential expression of gene following drug perturbation
Measurement: gene expression by RNA-seq

Increased expression (100):
TRIO, FNDC3B, NAMPT, GBE1, ZNF292, UGCG, PDE10A, KCNMA1, CADM1, ELL2, P4HA1, IGFN1, MXI1, RBPJ, SPARC, NAV2, FMNL2, PGK1, PRELID2, UBA6, NDRG1, PLOD2, GOLGA4, MYH9, HELZ,
ATP13A3, OGA, FNIP1, RPS12, TSC22D2, HIF1A, B2M, FHIP1A, VEGFA, PTMA, KMT2E, ERO1A, PHF21A, FLNB, SDK1, FLOT1, NPEPPS, PNISR, RB1CC1, ZMIZ1, ESYT2, EPS8, JMJD1C, MYOF, MAGI2,
SETD5, FOXO3, GRIN2A, NGLY1, PTBP3, DST, CNNM2, SNX9, KDM2A, FAM13A, LCORL, EPB41L2, TANC2, LRRFIP1, DLG1, PPARD, KDM6A, STC1, GPRC5A, WSB1, YEATS2, AKAP12, SPTBN1, ARFGEF3, KTN1,
TENT5A, NT5C2, ARRDC3, RPS8, ANKRD11, MLLT10, RUNX1, ERRFI1, COPA, MMP12, CDK19, RBMS3, CTNNB1, RAB1A, UBE2H, AGAP1, HSP90AB1, WTAP, ANKIB1, PFKFB4, SPAG9, SBF2, CENPF, USP37, RAB6A

Decreased expression (100):
FTH1 VCL SOD2 FN1 GLIS3 BICC1 DCBLD2 NABP1 LOC112694756 GAPDH EGR1 AHNAK MARCKS IGFBP3 RIGI HMGA2 PHLDB2 ZSWIM6 RNF213 IQCJ-SCHIP1 EEF2 PALLD IFIT3 GPC6 THBS1
ZBTB38 SLC38A2 EXT1 HLA-C HLA-A ETS1 DCBLD1 NCOA7 PALM2AKAP2 IFI16 ITGA3 THBS2 FLNA CTSD ATP2B1 NTN4 TUT7 LOX PPFIBP1 PMP22 HLA-E ACTG1 VMP1 INTS6 PHLDA1
EHBP1 GOPC OSMR TNNC1 TRIM55 EIF1 SH3RF2 XAF1 ABL2 BOD1L1 HSPA5 PARP14 VTI1A SMAD2 COL1A2 GLIPR1 IFIT2 SVIL MX1 COL5A1 MAP3K5 NR3C1 PAPPA FAM20C PDLIM5
MICAL2 CREB5 NHS KYNU EPAS1 STXBP5 CDK17 REEP3 BCAR3 FILIP1L CXCL8 TENM2 GBP1 KLF12 IQGAP1 GNB1 ANXA2 PPP1R10 SLC38A1 GOLGA3 STK17A CAVIN1 HELZ2 RAB22A SAMD9

Set: Ornidazole_SNU-423
Ornidazole perturbation in SNU-423 cell line (Tahoe Therapeutics)
